Set: CPC013 SKB 24H-s1216-10.0
Species: Homo sapiens
Database: Enrichr library LINCS L1000 Chem Pert
Set type: genes differentially expressed after treatment with a drug or compound
Resource: https://clue.io/

Up-regulated or higher (90):
- ABCC5 (ATP binding cassette subfamily C member 5)
- ABCF3 (ATP binding cassette subfamily F member 3)
- ADARB1 (adenosine deaminase RNA specific B1)
- ADCK2 (aarF domain containing kinase 2)
- AGER (advanced glycosylation end-product specific receptor)
- ANGPT2 (angiopoietin 2)
- APOA1 (apolipoprotein A1)
- ARHGAP19 (Rho GTPase activating protein 19)
- ARHGAP22 (Rho GTPase activating protein 22)
- ASAP2 (ArfGAP with SH3 domain, ankyrin repeat and PH domain 2)
- ATP5MJ (ATP synthase membrane subunit j)
- ATP6V0E1 (ATPase H+ transporting V0 subunit e1)
- ATXN1 (ataxin 1)
- BBIP1 (BBSome interacting protein 1)
- BTN2A2 (butyrophilin subfamily 2 member A2)
- CACNA1I (calcium voltage-gated channel subunit alpha1 I)
- CALU (calumenin)
- CAMK2B (calcium/calmodulin dependent protein kinase II beta)
- CCNC (cyclin C)
- CDC14B (cell division cycle 14B)
- CDK10 (cyclin dependent kinase 10)
- CDO1 (cysteine dioxygenase type 1)
- COLGALT2 (collagen beta(1-O)galactosyltransferase 2)
- COX7C (cytochrome c oxidase subunit 7C)
- CYP1A2 (cytochrome P450 family 1 subfamily A member 2)
- DICER1 (dicer 1, ribonuclease III)
- DNPH1 (2'-deoxynucleoside 5'-phosphate N-hydrolase 1)
- DSP (desmoplakin)
- DYNC1LI2 (dynein cytoplasmic 1 light intermediate chain 2)
- ECEL1 (endothelin converting enzyme like 1)
- ELK4 (ETS transcription factor ELK4)
- ENPP1 (ectonucleotide pyrophosphatase/phosphodiesterase 1)
- ERBIN (erbb2 interacting protein)
- ESR1 (estrogen receptor 1)
- EXT1 (exostosin glycosyltransferase 1)
- GNAI3 (G protein subunit alpha i3)
- GPRASP3 (G protein-coupled receptor associated sorting protein family member 3)
- GYG2 (glycogenin 2)
- HCRTR2 (hypocretin receptor 2)
- HNRNPA3 (heterogeneous nuclear ribonucleoprotein A3)
- IFNA10 (interferon alpha 10)
- ITCH (itchy E3 ubiquitin protein ligase)
- ITGA2B (integrin subunit alpha 2b)
- JUN (Jun proto-oncogene, AP-1 transcription factor subunit)
- KCNJ12 (potassium inwardly rectifying channel subfamily J member 12)
- KCNJ3 (potassium inwardly rectifying channel subfamily J member 3)
- KLHL20 (kelch like family member 20)
- KNOP1 (lysine rich nucleolar protein 1)
- KRIT1 (KRIT1 ankyrin repeat containing)
- L1CAM (L1 cell adhesion molecule)
- LDB3 (LIM domain binding 3)
- LGR5 (leucine rich repeat containing G protein-coupled receptor 5)
- LHFPL6 (LHFPL tetraspan subfamily member 6)
- LONP2 (lon peptidase 2, peroxisomal)
- MAP2K2 (mitogen-activated protein kinase kinase 2)
- MEIS3P1 (Meis homeobox 3 pseudogene 1)
- MGRN1 (mahogunin ring finger 1)
- MSX1 (msh homeobox 1)
- MT1G (metallothionein 1G)
- MTMR7 (myotubularin related protein 7)
- NBR1 (NBR1 autophagy cargo receptor)
- NCR3 (natural cytotoxicity triggering receptor 3)
- NEU2 (neuraminidase 2)
- NKAPD1 (NKAP domain containing 1)
- NOX4 (NADPH oxidase 4)
- NOX5 (NADPH oxidase 5)
- NPR3 (natriuretic peptide receptor 3)
- NUBP2 (NUBP iron-sulfur cluster assembly factor 2, cytosolic)
- OLFML2B (olfactomedin like 2B)
- OPRM1 (opioid receptor mu 1)
- OR1D2 (olfactory receptor family 1 subfamily D member 2)
- PBX1 (PBX homeobox 1)
- PMEPA1 (prostate transmembrane protein, androgen induced 1)
- PPP2R5D (protein phosphatase 2 regulatory subunit B'delta)
- PRDM5 (PR/SET domain 5)
- PRKCI (protein kinase C iota)
- PTPRJ (protein tyrosine phosphatase receptor type J)
- RAB3GAP2 (RAB3 GTPase activating non-catalytic protein subunit 2)
- RETREG2 (reticulophagy regulator family member 2)
- RETSAT (retinol saturase)
- SNRPD3 (small nuclear ribonucleoprotein D3 polypeptide)
- TCF3 (transcription factor 3)
- TCP11L1 (t-complex 11 like 1)
- TM4SF1 (transmembrane 4 L six family member 1)
- TMEM97 (transmembrane protein 97)
- TRIM38 (tripartite motif containing 38)
- WNT7A (Wnt family member 7A)
- WSB1 (WD repeat and SOCS box containing 1)
- WWC2 (WW and C2 domain containing 2)
- ZNF493 (zinc finger protein 493)

Down-regulated or lower (120):
- ACO1 (aconitase 1)
- ADH5 (alcohol dehydrogenase 5 (class III), chi polypeptide)
- ADM (adrenomedullin)
- AGL (amylo-alpha-1,6-glucosidase and 4-alpha-glucanotransferase)
- ALDH7A1 (aldehyde dehydrogenase 7 family member A1)
- AMACR (alpha-methylacyl-CoA racemase)
- AMDHD2 (amidohydrolase domain containing 2)
- AMPD3 (adenosine monophosphate deaminase 3)
- ANXA11 (annexin A11)
- ASAP3 (ArfGAP with SH3 domain, ankyrin repeat and PH domain 3)
- ATP6V1C1 (ATPase H+ transporting V1 subunit C1)
- ATXN7L1 (ataxin 7 like 1)
- AURKA (aurora kinase A)
- BCR (BCR activator of RhoGEF and GTPase)
- BECN1 (beclin 1)
- BHLHE40 (basic helix-loop-helix family member e40)
- BNIP3L (BCL2 interacting protein 3 like)
- BSPRY (B-box and SPRY domain containing)
- C11orf71 (chromosome 11 open reading frame 71)
- C3 (complement C3)
- CADM4 (cell adhesion molecule 4)
- CALM1 (calmodulin 1)
- CALML5 (calmodulin like 5)
- CAPN9 (calpain 9)
- CAPNS1 (calpain small subunit 1)
- CASP3 (caspase 3)
- CCHCR1 (coiled-coil alpha-helical rod protein 1)
- CCN2 (cellular communication network factor 2)
- CD84 (CD84 molecule)
- CELSR1 (cadherin EGF LAG seven-pass G-type receptor 1)
- CENPC (centromere protein C)
- CEP83 (centrosomal protein 83)
- CEP85 (centrosomal protein 85)
- CFAP410 (cilia and flagella associated protein 410)
- CHMP6 (charged multivesicular body protein 6)
- CLXN (calaxin)
- CNOT4 (CCR4-NOT transcription complex subunit 4)
- COL14A1 (collagen type XIV alpha 1 chain)
- COQ8B (coenzyme Q8B)
- CPOX (coproporphyrinogen oxidase)
- CPSF1 (cleavage and polyadenylation specific factor 1)
- CREBBP (CREB binding lysine acetyltransferase)
- CRX (cone-rod homeobox)
- CTNND1 (catenin delta 1)
- CUL4B (cullin 4B)
- DMP1 (dentin matrix acidic phosphoprotein 1)
- DNAH17 (dynein axonemal heavy chain 17)
- DNALI1 (dynein axonemal light intermediate chain 1)
- DSN1 (DSN1 component of MIS12 kinetochore complex)
- DTNB (dystrobrevin beta)
- DUX1 (double homeobox 1)
- DYNC2LI1 (dynein cytoplasmic 2 light intermediate chain 1)
- EEF1D (eukaryotic translation elongation factor 1 delta)
- EGFR (epidermal growth factor receptor)
- EIF4A1 (eukaryotic translation initiation factor 4A1)
- EML3 (EMAP like 3)
- ENGASE (endo-beta-N-acetylglucosaminidase)
- ENTREP3 (endosomal transmembrane epsin interactor 3)
- FOXC2 (forkhead box C2)
- GDPD5 (glycerophosphodiester phosphodiesterase domain containing 5)
- GLI2 (GLI family zinc finger 2)
- GRB10 (growth factor receptor bound protein 10)
- GRM1 (glutamate metabotropic receptor 1)
- GYS1 (glycogen synthase 1)
- HDAC6 (histone deacetylase 6)
- HEG1 (heart development protein with EGF like domains 1)
- HFE (homeostatic iron regulator)
- HIKESHI (heat shock protein nuclear import factor hikeshi)
- HOOK1 (hook microtubule tethering protein 1)
- HOXA2 (homeobox A2)
- HSD17B11 (hydroxysteroid 17-beta dehydrogenase 11)
- HSPB7 (heat shock protein family B (small) member 7)
- HSPH1 (heat shock protein family H (Hsp110) member 1)
- IGHM (immunoglobulin heavy constant mu)
- IKBKB (inhibitor of nuclear factor kappa B kinase subunit beta)
- IKBKE (inhibitor of nuclear factor kappa B kinase subunit epsilon)
- ISG20 (interferon stimulated exonuclease gene 20)
- ITPR1 (inositol 1,4,5-trisphosphate receptor type 1)
- JADE2 (jade family PHD finger 2)
- KAT6A (lysine acetyltransferase 6A)
- KCNH6 (potassium voltage-gated channel subfamily H member 6)
- KLF9 (KLF transcription factor 9)
- KLHL21 (kelch like family member 21)
- LCOR (ligand dependent nuclear receptor corepressor)
- LHX1 (LIM homeobox 1)
- LINC00597 (long independently transcribed non-coding RNA 597)
- LINC00652 (long independently transcribed non-coding RNA 652)
- METRN (meteorin, glial cell differentiation regulator)
- MNAT1 (MNAT1 component of CDK activating kinase)
- MUC1 (mucin 1, cell surface associated)
- NOSIP (nitric oxide synthase interacting protein)
- PARP1 (poly(ADP-ribose) polymerase 1)
- PDX1 (pancreatic and duodenal homeobox 1)
- PHGDH (phosphoglycerate dehydrogenase)
- PLK1 (polo like kinase 1)
- PRCP (prolylcarboxypeptidase)
- PRLH (prolactin releasing hormone)
- PSMD2 (proteasome 26S subunit ubiquitin receptor, non-ATPase 2)
- PTK2B (protein tyrosine kinase 2 beta)
- RAB11B (RAB11B, member RAS oncogene family)
- RAC2 (Rac family small GTPase 2)
- RBM15B (RNA binding motif protein 15B)
- RHOV (ras homolog family member V)
- RRP8 (ribosomal RNA processing 8)
- SCP2 (sterol carrier protein 2)
- SGCB (sarcoglycan beta)
- SHB (SH2 domain containing adaptor protein B)
- SMC1A (structural maintenance of chromosomes 1A)
- SMIM8 (small integral membrane protein 8)
- SMNDC1 (survival motor neuron domain containing 1)
- SORBS3 (sorbin and SH3 domain containing 3)
- STAT3 (signal transducer and activator of transcription 3)
- TBP (TATA-box binding protein)
- TCEA2 (transcription elongation factor A2)
- TCERG1 (transcription elongation regulator 1)
- TIMP2 (TIMP metallopeptidase inhibitor 2)
- TOMM70 (translocase of outer mitochondrial membrane 70)
- TPD52L2 (TPD52 like 2)
- TRIM13 (tripartite motif containing 13)
- ZNF586 (zinc finger protein 586)
